# NR1I3 KO MOUSE GSE40120 CREEDSID GENE 3066

Organism: Mus musculus
Source: Enrichr library TF Perturbations Followed by Expression
Set type: genes differentially expressed after knockdown, knockout, mutation or overexpression of the named gene
Resource: http://www.ncbi.nlm.nih.gov/geo/

Up-regulated or higher (244):
Aacs, Abcb4, Abcd2, Abcg5, Abhd1, Abhd14b, Abhd15, Acaa2, Acad10, Acad11, Acadm, Acads, Acadvl, Acat1, Acot1, Acot12, Acot4, Acox1, Acsl1, Acsm3, Acss2, Adi1, Adipor2, Afm, Ak4,
Aldh1b1, Aldh3a2, Amdhd1, Ang, Angptl3, Apob, Apoc2, Aqp4, Arsa, Asgr2, Asic5, Aspdh, Ass1, Bbox1, Bckdhb, Bhmt, Bnip3, Carmil1, Casp8, Cat, Ccs, Ceacam1, Cfh, Cfhr2, Chac1,
Chdh, Cldn2, Clec2d, Col18a1, Cox6b2, Cpox, Cpt1a, Cpt2, Crot, Cryz, Ctse, Cyp8b1, Dbp, Decr1, Dedd2, Dmac2, Dpyd, Dpys, Dsp, Ech1, Eci2, Eeig1, Egr1, Ehhadh, Elovl5,
Enpep, Enpp2, Hlf, Ephx2, Etfdh, F11, Fabp1, Fabp5, Fads2, Fahd1, Fasn, Fastkd1, Fbp1, Fbxo31, Fgf1, Fkbp5, Fmo1, Foxq1, G0s2, Gamt, Gcdh, Gde1, Rgs16, Gdpd3, Glul, Gnat1,
Gns, Gpam, Gpr146, Grpel2, Gsto1, Gstt2, GULOP, Gys2, Hacl1, Hadh, Hadha, Hadhb, Hal, Hamp, Hao1, Hexb, Hgfac, Hmgcs1, Hmgcs2, Hsd11b1, Hsd17b11, Hsd17b4, Hsd17b6, Hsd3b2, Hsdl2,
Hyal1, Hyi, Iah1, Idi1, Igf1, Igfals, Igfbp2, Inhbe, Itih3, Kdm2b, Klf10, Klkb1, L3hypdh, Lcat, Ldha, Lgals4, Lipc, Lpin1, Lrp1, Macrod1, Gck, Mgll, Mid1ip1, Mmd, Mtarc1,
Mtif2, Nab2, Nampt, Ngef, Nnt, Notum, Nrep, Nudt7, Oat, Onecut1, Oplah, Paics, Pank1, Papss1, Paqr7, Pcbp4, Pdk1, Pex11a, Pex26, Pglyrp2, Phlda1, Phyh, Pigp, Pigr, Pipox,
Plin2, Plin5, Plpp3, Pm20d1, Ppara, Ppargc1b, Ppp1r3c, Prodh2, Cap1, Prxl2b, Qpct, Rab30, Rab5c, Rab9, Rcl1, Rdh16, Reep6, Retsat, Rhbg, Ripor2, Rmnd5a, Rnase4, Rnf103, Rnf128, Rnf186,
Ropn1l, Rtn4, Sardh, Scap, Cd36, Scarb1, Sdr42e1, Sec14l4, Serpinf1, Sirt3, Slc16a2, Slc16a7, Slc17a2, Slc22a5, Slc22a7, Slc25a20, Slc25a22, Slc27a2, Slc2a2, Slc38a3, Slc38a4, Socs2, Srebf1, Sult1b1, Suox, Susd4,
Me1, Tlcd2, Tmed5, Tob1, Tsc22d1, Tstd1, Txnip, Ugt2a3, Ugt3a1, Ugt3a2, Uox, Usp2, Vnn1, Vnn3, Xylb, Zfand6, Zscan26

Down-regulated or lower (270):
Tmem53, Tubb6, Tnfrsf12a, Elovl3, Smpd2, S100a10, Tie1, Dysf, Fmo5, Mki67, Srm, Rrm2, Gstt1, Ncald, C6, Steap4, Smc2, Mad2l2, Sec61g, Reep5, Cd52, Fhit, Ahr, Ackr3, Sec61a1,
Nebl, Pla2g12a, Cdk18, Krt18, Fdx1, Rbp1, Gdf15, Anpep, Hspa5, Ccnb1, Bst2, Cyp1a2, Inmt, Noct, Ybx3, Tuba8, Ccn4, Gm2a, Fads1, Slc50a1, Msh6, Peg3, Gorasp2, Prss8, Cdc20,
Ercc3, Sult1c2, Fst, Psmd8, Hsd17b2, Ppm1m, Cxcl14, Akr1d1, Papss2, Cep85, Lratd1, Hprt1, Ncapd2, Rapgef4, Dtymk, Icam1, Moxd1, Gsr, Vim, Chid1, Krt8, Tagln2, Uhrf1, Tgds, Sult1e1,
Gsta1, Pole, Tmx1, Ptgr1, Rpn1, Gsta4, Ammecr1l, Nqo2, Insig2, Dynll1, Cyp26a1, Ppp4r1, Sdf2l1, Cenpa, Pbk, Gstm1, Stbd1, Tyrobp, Slc23a1, S100a11, Abcc3, Pygl, Txndc5, Nme1, H2az1,
Prom1, Stk25, Hspa4l, Sh3bgrl3, Jun, Casp3, Caskin2, Tmed3, St3gal1, Stmn1, Serp1, Ttc39b, Psmg2, Tgfbr2, Pnliprp1, Birc5, Elovl1, Ddit4, Mcm2, Rpl22l1, Gstm4, Lpl, Gpx7, Kif20a, Rbbp8,
Setd4, Cenpk, Alas1, Ttk, Ptp4a1, Cd14, Gadd45b, SULT1D1P, Aurka, Gadd45a, Serpina6, Mrap, Ephx1, Slc13a2, Ppp1cc, Pgd, Ostc, Tnfrsf19, Unc13b, Spcs2, Tk1, Mast2, Prune1, Ctss, Lect2,
Ankrd33b, Sgk1, Cdc34, Cyp17a1, Egln3, H2ax, Hunk, Cbr1, Tpm4, Smpd3, Slc35b1, Map2k1, Gmnn, Krt4, Cnmd, Cybb, Arl6ip5, Ndrg1, Ugdh, Spp1, Cks1b, Sat1, Nedd9, Ckap2, Ormdl3,
Hsd17b13, Nr1i3, Vps37b, Sgpl1, Prg4, Lrrc59, SAA3P, Rad51, Meig1, Mcm7, Shcbp1, Tgm2, Srxn1, Ccna2, Agxt, Por, Krtcap2, Smo, Anxa1, Gstm3, Sec61b, Dct, Clptm1l, Mical1, Kcnk1,
Slc23a2, Pcna, Ikbke, Lcn2, Sprr1a, Lsm8, Pola1, Nherf1, Ccnb2, P2rx4, Crp, Dusp1, Edem2, Spryd7, Srp19, Nrg4, Ssr3, Csad, Chd1l, Mad1l1, Asns, Picalm, Cd5l, Entpd5, Il1r1,
Ube2c, Abcc2, Mpeg1, Rpn2, Larp1b, Ginm1, Mcm5, Dapk2, Hspb1, Dad1, Sec11c, F2r, Hsp90aa1, Cdk1, Mcm6, Cds2, Slc22a1, Tuba1b, Tcf19, Gstm2, Selenbp1, Rarb, Tnfaip2, Lamtor1, Tubb2a,
Lgals1, Slc25a51, Cers2, Tfrc, Ect2, Ssr2, Pgap2, Gna14, Adss1, Tsku, Slc15a4, Fez2, Lsm10, Slc25a37, Ssr1, Atr, Nans, Dio1, Thrsp, Hspa1b

Study: GSE40120
